CPC006 SNGM 6H-zm 336372-102.71
Homo sapiens, Enrichr library LINCS L1000 Chem Pert

Set type: genes differentially expressed after treatment with a drug or compound
Resource: https://clue.io/

Up-regulated or higher (110):
- ITGB6 (integrin subunit beta 6)
- ATP5MJ (ATP synthase membrane subunit j)
- KIF18B (kinesin family member 18B)
- DHRS12 (dehydrogenase/reductase 12)
- KDM4C (lysine demethylase 4C)
- CMAS (cytidine monophosphate N-acetylneuraminic acid synthetase)
- CERS4 (ceramide synthase 4)
- PRKCI (protein kinase C iota)
- FAIM (Fas apoptotic inhibitory molecule)
- ATP2B3 (ATPase plasma membrane Ca2+ transporting 3)
- KCNA2 (potassium voltage-gated channel subfamily A member 2)
- APOBEC3A (apolipoprotein B mRNA editing enzyme catalytic subunit 3A)
- DDX31 (DEAD-box helicase 31)
- CAV1 (caveolin 1)
- IL27RA (interleukin 27 receptor subunit alpha)
- YIF1B (Yip1 interacting factor homolog B, membrane trafficking protein)
- PSIP1 (PC4 and SRSF1 interacting protein 1)
- H2BC4 (H2B clustered histone 4)
- NR0B1 (nuclear receptor subfamily 0 group B member 1)
- AKAP13 (A-kinase anchoring protein 13)
- CACNA1I (calcium voltage-gated channel subunit alpha1 I)
- HBB (hemoglobin subunit beta)
- COPS7B (COP9 signalosome subunit 7B)
- GJD2 (gap junction protein delta 2)
- NOX4 (NADPH oxidase 4)
- APOA1 (apolipoprotein A1)
- NALF2 (NALCN channel auxiliary factor 2)
- PID1 (phosphotyrosine interaction domain containing 1)
- ATF7IP (activating transcription factor 7 interacting protein)
- BRD7 (bromodomain containing 7)
- POLG2 (DNA polymerase gamma 2, accessory subunit)
- HUNK (hormonally up-regulated Neu-associated kinase)
- HAX1 (HCLS1 associated protein X-1)
- ATXN10 (ataxin 10)
- HNRNPA3 (heterogeneous nuclear ribonucleoprotein A3)
- COPS8 (COP9 signalosome subunit 8)
- NPHP4 (nephrocystin 4)
- CNPY3 (canopy FGF signaling regulator 3)
- UTP14A (UTP14A small subunit processome component)
- NOTCH2 (notch receptor 2)
- ADGRV1 (adhesion G protein-coupled receptor V1)
- ANAPC5 (anaphase promoting complex subunit 5)
- NR0B2 (nuclear receptor subfamily 0 group B member 2)
- APAF1 (apoptotic peptidase activating factor 1)
- DHX38 (DEAH-box helicase 38)
- PRCP (prolylcarboxypeptidase)
- C11orf71 (chromosome 11 open reading frame 71)
- ARHGEF17 (Rho guanine nucleotide exchange factor 17)
- HAB1
- NPM3 (nucleophosmin/nucleoplasmin 3)
- CDC14B (cell division cycle 14B)
- TCF12 (transcription factor 12)
- ATXN2L (ataxin 2 like)
- KRT13 (keratin 13)
- DICER1 (dicer 1, ribonuclease III)
- CCHCR1 (coiled-coil alpha-helical rod protein 1)
- AMIGO2 (adhesion molecule with Ig like domain 2)
- KRT12 (keratin 12)
- LDHA (lactate dehydrogenase A)
- CCDC91 (coiled-coil domain containing 91)
- PCGF3 (polycomb group ring finger 3)
- ABR (ABR activator of RhoGEF and GTPase)
- PHC1 (polyhomeotic homolog 1)
- JUN (Jun proto-oncogene, AP-1 transcription factor subunit)
- ZNF586 (zinc finger protein 586)
- NR3C1 (nuclear receptor subfamily 3 group C member 1)
- GRIP2 (glutamate receptor interacting protein 2)
- FERMT2 (FERM domain containing kindlin 2)
- CCDC92 (coiled-coil domain containing 92)
- HSPH1 (heat shock protein family H (Hsp110) member 1)
- ARSD (arylsulfatase D)
- TAF1A (TATA-box binding protein associated factor, RNA polymerase I subunit A)
- ACKR4 (atypical chemokine receptor 4)
- EI24 (EI24 autophagy associated transmembrane protein)
- TBC1D1 (TBC1 domain family member 1)
- AMHR2 (anti-Mullerian hormone receptor type 2)
- MELK (maternal embryonic leucine zipper kinase)
- GYPA (glycophorin A (MNS blood group))
- DYRK2 (dual specificity tyrosine phosphorylation regulated kinase 2)
- HES1 (hes family bHLH transcription factor 1)
- MTERF3 (mitochondrial transcription termination factor 3)
- LEPR (leptin receptor)
- ALG8 (ALG8 alpha-1,3-glucosyltransferase)
- HLA-DRA (major histocompatibility complex, class II, DR alpha)
- INSL3 (insulin like 3)
- CENPS (centromere protein S)
- AGPAT1 (1-acylglycerol-3-phosphate O-acyltransferase 1)
- GFI1 (growth factor independent 1 transcriptional repressor)
- FLAD1 (flavin adenine dinucleotide synthetase 1)
- SMC3 (structural maintenance of chromosomes 3)
- AZU1 (azurocidin 1)
- PSMD4 (proteasome 26S subunit ubiquitin receptor, non-ATPase 4)
- KCNA6 (potassium voltage-gated channel subfamily A member 6)
- NRXN3 (neurexin 3)
- ART3 (ADP-ribosyltransferase 3 (inactive))
- PHGDH (phosphoglycerate dehydrogenase)
- FBXL12 (F-box and leucine rich repeat protein 12)
- CCDC59 (coiled-coil domain containing 59)
- SMG7-AS1 (SMG7 antisense RNA 1)
- HSP90B1 (heat shock protein 90 beta family member 1)
- ARID5B (AT-rich interaction domain 5B)
- DVL1 (dishevelled segment polarity protein 1)
- ARIH2 (ariadne RBR E3 ubiquitin protein ligase 2)
- ATP6V0E1 (ATPase H+ transporting V0 subunit e1)
- BCL6 (BCL6 transcription repressor)
- NPM1 (nucleophosmin 1)
- KCNA10 (potassium voltage-gated channel subfamily A member 10)
- CCND2 (cyclin D2)
- APMAP (adipocyte plasma membrane associated protein)
- HUS1 (HUS1 checkpoint clamp component)

Down-regulated or lower (81):
TFDP1, ADAMTS2, ZNF451, CLEC7A, BMP2K, PLXNA1, EVL, PPP1R14B, NUS1P3, ELAVL1, TMEM267, CREB1, IFNA2, HBB, ZNHIT2, BCAM, ZNF83, CD7, ATXN1, SOD2, CDHR1, BABAM2, DTNA, TGM1, MAP2K2,
CEP131, HAVCR1, SOX11, ZNF821, ALDH18A1, ADAM22, BNC2, FKBP4, GJB3, MDN1, FGA, NQO2, C5, SNX13, EIF5A, CTNND1, PLOD2, CHD3, CEP83, DHRS2, CRB1, CCNB2, ELK4, MRPL19, ATN1,
SPINK2, JMJD6, ABCG1, AQP8, SRC, IPO13, ZNHIT6, ZNF862, ZNF91, GATA4, COG7, DSP, DTNB, ZNF783, FLOT1, PLP1, RECK, CCDC81, COG2, PAK6, MTMR7, ZNF79, ARHGAP33, FH, ADCY2,
TIMP2, GCNT3, PPID, TGM2, DEPDC5, EGFR
